Organism: Homo sapiens
Source: Harmonizome dataset Carcinogenome Chemical Perturbation Carcinogenicity Signatures
Set type: small molecule perturbation
Association: gene-small molecule perturbation associations by differential expression of gene following small molecule perturbation
Measurement: gene expression by L1000 assay

Increased expression (46):
CXCL2, RPP38, NUDT9, CIAO3, IKBKE, SYNE2, HERC6, MAP7, RAB21, SFTPB, PPP1R13B, ST3GAL5, EVL, NOSIP, C2CD2, POLE2, NMU, RAB11FIP2, NOL3, GNAI1, CHN1, SPTAN1, ABHD4, HLA-DRA, CYCS,
VAPB, SSBP2, RPA3, TRMT2B, HDAC2, TMSB10, MYOD1, GPATCH8, DDX42, DHDDS, CD34, TRDMT1, MMP15, FPGS, MTUS2, ENTPD5, CHEK2, POLR1G, EPHA3, CASP10, S100PBP

Decreased expression (23):
LDHD, VAT1, ITGAE, CCNB2, SLC25A13, PCNA, STUB1, NRIP1, WDR7, SLC7A5, SNX11, SLC35F2, MAPK13, CAB39, TWF2, ATP6V1D, ITGB1BP1, CASP7, SUPV3L1, LOC124907782, ATP6V1H, CILK1, LSM5

Gene list: CRCGN010_HEPG2_24H:H12
triclosan 1.25 um perturbation at 24 h in HEPG2 (Carcinogenome)
